Organism: Homo sapiens
Source: Harmonizome dataset Tahoe Therapeutics Tahoe 100M Perturbation Atlas
Set type: drug perturbation
Association: gene-drug perturbation associations by differential expression of gene following drug perturbation
Measurement: gene expression by RNA-seq

Increased expression (100):
- HSP90B1 (heat shock protein 90 beta family member 1)
- ZMYND8 (zinc finger MYND-type containing 8)
- B2M (beta-2-microglobulin)
- NDRG1 (N-myc downstream regulated 1)
- ELF3 (E74 like ETS transcription factor 3)
- P4HA1 (prolyl 4-hydroxylase subunit alpha 1)
- PTBP3 (polypyrimidine tract binding protein 3)
- UBR2 (ubiquitin protein ligase E3 component n-recognin 2)
- TXNIP (thioredoxin interacting protein)
- RNF149 (ring finger protein 149)
- SREBF2 (sterol regulatory element binding transcription factor 2)
- TOP2A (DNA topoisomerase II alpha)
- MACC1 (MET transcriptional regulator MACC1)
- RHOBTB3 (Rho related BTB domain containing 3)
- SPTBN1 (spectrin beta, non-erythrocytic 1)
- SCD (stearoyl-CoA desaturase)
- CPEB4 (cytoplasmic polyadenylation element binding protein 4)
- PTEN (phosphatase and tensin homolog)
- DSCAM (DS cell adhesion molecule)
- VEGFA (vascular endothelial growth factor A)
- ABHD2 (abhydrolase domain containing 2, acylglycerol lipase)
- PDIA3 (protein disulfide isomerase family A member 3)
- RNF43 (ring finger protein 43)
- ZKSCAN1 (zinc finger with KRAB and SCAN domains 1)
- BCLAF1 (BCL2 associated transcription factor 1)
- B4GALT5 (beta-1,4-galactosyltransferase 5)
- MKI67 (marker of proliferation Ki-67)
- KMT2E (lysine methyltransferase 2E (inactive))
- RPS6 (ribosomal protein S6)
- SBF2 (SET binding factor 2)
- NRIP1 (nuclear receptor interacting protein 1)
- CCNL1 (cyclin L1)
- ESYT2 (extended synaptotagmin 2)
- ARGLU1 (arginine and glutamate rich 1)
- AKAP9 (A-kinase anchoring protein 9)
- MBNL2 (muscleblind like splicing regulator 2)
- DIAPH3 (diaphanous related formin 3)
- MGAT5 (alpha-1,6-mannosylglycoprotein 6-beta-N-acetylglucosaminyltransferase)
- IFNGR1 (interferon gamma receptor 1)
- CENPF (centromere protein F)
- DENND4C (DENN domain containing 4C)
- LUC7L3 (LUC7 like 3 pre-mRNA splicing factor)
- CD46 (CD46 molecule)
- TMPRSS4 (transmembrane serine protease 4)
- IL20RA (interleukin 20 receptor subunit alpha)
- EHF (ETS homologous factor)
- ZFP36L1 (ZFP36 like 1 zinc finger CCCH-type)
- RBCK1 (RANBP2-type and C3HC4-type zinc finger containing 1)
- GBE1 (1,4-alpha-glucan branching enzyme 1)
- AOPEP (aminopeptidase O (putative))
- MAP3K20 (mitogen-activated protein kinase kinase kinase 20)
- SPATS2L (spermatogenesis associated serine rich 2 like)
- RBM26 (RNA binding motif protein 26)
- TJP2 (tight junction protein 2)
- TRIM2 (tripartite motif containing 2)
- TMEM51 (transmembrane protein 51)
- DSPP (dentin sialophosphoprotein)
- LIMA1 (LIM domain and actin binding 1)
- MEIS2 (Meis homeobox 2)
- GRAMD2B (GRAM domain containing 2B)
- MCTP2 (multiple C2 and transmembrane domain containing 2)
- XPO1 (exportin 1)
- CHD9 (chromodomain helicase DNA binding protein 9)
- DSTN (destrin, actin depolymerizing factor)
- PHC3 (polyhomeotic homolog 3)
- OARD1 (O-acyl-ADP-ribose deacylase 1)
- GRK3 (G protein-coupled receptor kinase 3)
- KLF3 (KLF transcription factor 3)
- ZDHHC20 (zDHHC palmitoyltransferase 20)
- SRRM2 (serine/arginine repetitive matrix 2)
- DHRS3 (dehydrogenase/reductase 3)
- ZNF395 (zinc finger protein 395)
- SMC4 (structural maintenance of chromosomes 4)
- KANSL1 (KAT8 regulatory NSL complex subunit 1)
- NUCKS1 (nuclear casein kinase and cyclin dependent kinase substrate 1)
- GALNT3 (polypeptide N-acetylgalactosaminyltransferase 3)
- PPP1CB (protein phosphatase 1 catalytic subunit beta)
- SORBS1 (sorbin and SH3 domain containing 1)
- PDK3 (pyruvate dehydrogenase kinase 3)
- NUCB2 (nucleobindin 2)
- STARD4 (StAR related lipid transfer domain containing 4)
- RUNX1 (RUNX family transcription factor 1)
- PCK1 (phosphoenolpyruvate carboxykinase 1)
- ACBD3 (acyl-CoA binding domain containing 3)
- UTY (ubiquitously transcribed tetratricopeptide repeat containing, Y-linked)
- CREB3L2 (cAMP responsive element binding protein 3 like 2)
- SCAF11 (SR-related CTD associated factor 11)
- PACSIN2 (protein kinase C and casein kinase substrate in neurons 2)
- RASSF6 (Ras association domain family member 6)
- SREK1 (splicing regulatory glutamic acid and lysine rich protein 1)
- ERC2 (ELKS/RAB6-interacting/CAST family member 2)
- DNM2 (dynamin 2)
- RAPGEF1 (Rap guanine nucleotide exchange factor 1)
- ABCA5 (ATP binding cassette subfamily A member 5)
- ESRP1 (epithelial splicing regulatory protein 1)
- TSC22D2 (TSC22 domain family member 2)
- ASPM (assembly factor for spindle microtubules)
- ATAD2 (ATPase family AAA domain containing 2)
- FHIP1A (FHF complex subunit HOOK interacting protein 1A)
- GOLGA4 (golgin A4)

Decreased expression (100):
- INTS6 (integrator complex subunit 6)
- ANXA2 (annexin A2)
- PLSCR2 (phospholipid scramblase 2)
- TPT1 (tumor protein, translationally-controlled 1)
- RNF213 (ring finger protein 213)
- CYP3A5 (cytochrome P450 family 3 subfamily A member 5)
- VCL (vinculin)
- STS (steroid sulfatase)
- HCN1 (hyperpolarization activated cyclic nucleotide gated potassium channel 1)
- EXT1 (exostosin glycosyltransferase 1)
- PARP14 (poly(ADP-ribose) polymerase family member 14)
- GMDS (GDP-mannose 4,6-dehydratase)
- SP100 (SP100 nuclear body protein)
- RIGI (RNA sensor RIG-I)
- ZSWIM6 (zinc finger SWIM-type containing 6)
- LMO7 (LIM domain 7)
- ANKRD10 (ankyrin repeat domain 10)
- RAB7A (RAB7A, member RAS oncogene family)
- GCLC (glutamate-cysteine ligase catalytic subunit)
- CTNNA1 (catenin alpha 1)
- STAT1 (signal transducer and activator of transcription 1)
- XAF1 (XIAP associated factor 1)
- IFIT3 (interferon induced protein with tetratricopeptide repeats 3)
- TM4SF1 (transmembrane 4 L six family member 1)
- HSPA5 (heat shock protein family A (Hsp70) member 5)
- RSAD2 (radical S-adenosyl methionine domain containing 2)
- CHST11 (carbohydrate sulfotransferase 11)
- MUC20 (mucin 20, cell surface associated)
- NFAT5 (nuclear factor of activated T cells 5)
- PLSCR1 (phospholipid scramblase 1)
- SQSTM1 (sequestosome 1)
- EGR1 (early growth response 1)
- POU2F2 (POU class 2 homeobox 2)
- TM4SF19 (transmembrane 4 L six family member 19)
- GULP1 (GULP PTB domain containing engulfment adaptor 1)
- ERN1 (endoplasmic reticulum to nucleus signaling 1)
- MX1 (MX dynamin like GTPase 1)
- LYZ (lysozyme)
- LPP (LIM domain containing preferred translocation partner in lipoma)
- DDX60 (DExD/H-box helicase 60)
- PHF3 (PHD finger protein 3)
- NCOA7 (nuclear receptor coactivator 7)
- TSHZ2 (teashirt zinc finger homeobox 2)
- NPSR1 (neuropeptide S receptor 1)
- POF1B (POF1B actin binding protein)
- AREG (amphiregulin)
- MCTP1 (multiple C2 and transmembrane domain containing 1)
- AKAP13 (A-kinase anchoring protein 13)
- TRIO (trio Rho guanine nucleotide exchange factor)
- TJP1 (tight junction protein 1)
- DNAJC3 (DnaJ heat shock protein family (Hsp40) member C3)
- SDC4 (syndecan 4)
- MAP7 (microtubule associated protein 7)
- UBAP2 (ubiquitin associated protein 2)
- CATSPERB (catsper channel auxiliary subunit beta)
- ARIH1 (ariadne RBR E3 ubiquitin protein ligase 1)
- ACTG1 (actin gamma 1)
- MX2 (MX dynamin like GTPase 2)
- SIPA1L2 (signal induced proliferation associated 1 like 2)
- FNDC3B (fibronectin type III domain containing 3B)
- HSPH1 (heat shock protein family H (Hsp110) member 1)
- AGAP1 (ArfGAP with GTPase domain, ankyrin repeat and PH domain 1)
- SMAD3 (SMAD family member 3)
- MCL1 (MCL1 apoptosis regulator, BCL2 family member)
- NABP1 (nucleic acid binding protein 1)
- SETX (senataxin)
- LARP4B (La ribonucleoprotein 4B)
- MCU (mitochondrial calcium uniporter)
- HSP90AA1 (heat shock protein 90 alpha family class A member 1)
- EPSTI1 (epithelial stromal interaction 1)
- PMP22 (peripheral myelin protein 22)
- EZR (ezrin)
- ZCCHC7 (zinc finger CCHC-type containing 7)
- PERP (p53 apoptosis effector related to PMP22)
- IGFBP3 (insulin like growth factor binding protein 3)
- SEMA4B (semaphorin 4B)
- OAS2 (2'-5'-oligoadenylate synthetase 2)
- IMMP2L (inner mitochondrial membrane peptidase subunit 2)
- TNS4 (tensin 4)
- LRRC8A (leucine rich repeat containing 8 VRAC subunit A)
- SLC16A3 (solute carrier family 16 member 3)
- DDX5 (DEAD-box helicase 5)
- SLC38A2 (solute carrier family 38 member 2)
- TUFT1 (tuftelin 1)
- IFIH1 (interferon induced with helicase C domain 1)
- EIF4G3 (eukaryotic translation initiation factor 4 gamma 3)
- MAP3K5 (mitogen-activated protein kinase kinase kinase 5)
- C6orf132 (chromosome 6 open reading frame 132)
- SLC7A11 (solute carrier family 7 member 11)
- FBXO39 (F-box protein 39)
- USP53 (ubiquitin specific peptidase 53)
- ZC3HAV1 (zinc finger CCCH-type containing, antiviral 1)
- MAML2 (mastermind like transcriptional coactivator 2)
- N4BP2L2 (NEDD4 binding protein 2 like 2)
- EIF2AK2 (eukaryotic translation initiation factor 2 alpha kinase 2)
- DNAJC15 (DnaJ heat shock protein family (Hsp40) member C15)
- PITPNC1 (phosphatidylinositol transfer protein cytoplasmic 1)
- ARF1 (ARF GTPase 1)
- BAIAP2L1 (BAR/IMD domain containing adaptor protein 2 like 1)
- HM13 (histocompatibility minor 13)

Gene list: Fingolimod (hydrochloride)_COLO 205
Fingolimod (hydrochloride) perturbation in COLO 205 cell line (Tahoe Therapeutics)
